Organism: Homo sapiens
Source: CM4AI KOLF21J CRISPRi Gene Perturbation Atlas, Harmonizome

Up-regulated genes (280):
AADACL4, ABCB11, ABHD4, ACCS, ACOX3, ACSBG2, ADAM32, ADAMTS9, ADAP1, ADGRF5, AFAP1L2, AKR1B10, AMBP, ANKRD33, ANKRD55, ANKRD6, AOC1, AQP3, ARPP21, ART1, ASPHD1, ATOH1, BAAT, BATF2, BCL2L12,
BSPH1, BSX, BZW1, C11orf16, C1orf202, C2CD4D, C8orf48, CAPN9, CATSPERZ, CCDC120, CCDC38, CCNC, CCNJ, CD34, CD68, CD79B, CDC20B, CDCP2, CDH17, CDH26, CENPL, CHODL, CIB4, CIMIP6, CLIC5,
CMTM5, CNTN5, CPO, CRX, CTU2, CYBA, CYP26A1, DAW1, DCAKD, DDX4, DEFB134, DLX4, DNAAF19, DNAAF5, DOK7, DPRX, DRC5, DTX3, ECEL1, ELFN1, ELP6, EMC6, FADS1, FAM161B, FAM167A,
FAM228A, FCRL5, FGD2, FGFBP2, FGL2, FOXP2, FREY1, FRMD4B, GABARAPL1, GABRB1, GABRR3, GAD1, GATA4, GDF9, GH2, GIPC3, GJA9, GLI4, GPR150, GPR179, GRIN3A, GSC, GSTT2, GZMM, H2BC26,
H4C8, HBA2, HBG2, HIF1AN, HLA-G, HLF, HPX, HTR3E, HTR4, IFIH1, IL11, IL16, IL23A, IL5RA, INSL6, IP6K3, IRF2BPL, IRF9, ISM1, ITPK1, KCNA5, KCNA7, KCNJ12, KCNK7, KCNMB1,
KCTD17, KIAA1549L, KLHL35, KRTAP12-1, LCN8, LCP2, LDHC, LEPROTL1, LIPA, LOC124902436, LORICRIN, LPIN2, LRRC61, LRRIQ4, LTB, LY6H, LYL1, LYNX1, MAEL, MAGEA2, MISP3, MLIP, MMP28, MTMR7, MUSTN1,
MYCBPAP, MYL10, MYL4, MYO1A, MYPN, NCAPH2, NIBAN3, NIPAL4, NIPSNAP1, NLRP1, NMUR1, NOX3, NPIPB15, NPY2R, NRIP2, ODAD1, OPRK1, OR2A5, OR52N2, OSBPL11, OVOL1, P2RY8, PABPC1L2A, PARVG, PBOV1,
PCDHA11, PCDHB15, PCDHGA11, PCDHGA9, PCDHGB5, PCMTD1, PDK4, PENK, PGAM4, PGLYRP1, PHF11, PID1, PIGP, PKMYT1, PLEKHB1, POF1B, POLR2L, POSTN, PPP2R2A, PPY, PRICKLE1, PRRT1B, PSD4, PSMG3, PSORS1C2,
PTGR3, PTPN20, PTPRH, PTPRR, RAB3IL1, REEP1, RGCC, RGPD5, RGS8, RHNO1, RNF13, RNF2, RNPEP, RPL38, RWDD1, SAA2, SAMD4B, SCFD1, SEC11C, SEL1L2, SEMA3G, SLC17A6, SLC22A16, SLC25A34, SLC35D1,
SLC6A2, SLC8A2, SMIM5, SNCG, SNTN, SOWAHA, SPATA22, SPATA31G1, SPINK9, SPRN, ST6GALNAC2, STAB1, STOML3, STRC, SYT15, TAP1, TAPBPL, TAS1R3, TAS2R31, TAS2R42, TEX26, TEX30, TGM3, THEM5, TMEM225B,
TMEM235, TMEM276-ZFTRAF1, TOP3A, TP53TG5, TPTE2, TRIM29, TRIM67, TRIP6, TRPA1, TSLP, TSPAN19, TSPAN32, TSSK6, TTC22, TUBB8, UBE2A, UNC5C, WDFY2, WT1, XRCC5, ZACN, ZBTB49, ZEB2, ZGLP1, ZHX2,
ZMAT1, ZNF316, ZNF350, ZNF541, ZNF705D

Silenced gene: KIF13A
